# Nafamostat (mesylate)_SW 1271

Organism: Homo sapiens
Source: Harmonizome dataset Tahoe Therapeutics Tahoe 100M Perturbation Atlas
Set type: drug perturbation
Association: gene-drug perturbation associations by differential expression of gene following drug perturbation
Measurement: gene expression by RNA-seq

Nafamostat (mesylate) perturbation in SW 1271 cell line (Tahoe Therapeutics)

Increased expression (100):
PTMA RBM39 RPL4 GBE1 HSP90AB1 EIF1 GOLGA4 BASP1 RPS12 CAPRIN2 EGR1 TBC1D15 EEF2 NAMPT PABPC1 OGA CTNNB1 PER1 NPM1 YWHAG SMYD3 CALR JMJD1C ARL15 ANKHD1
ZNF292 HDAC9 PNISR DERA RPS6 SRSF11 EIF2S2 YBX3 RAB6A ARHGEF12 RSRC2 RABGAP1 MINDY2 RBM25 NKD1 APOLD1 TAF1D TPR PPP6R3 RPL32 TOP2A ERRFI1 YAP1 NBAS RAB5A
RPL26 KIF20B PIKFYVE GCC2 RPL12 RPL5 SLC20A1 EZR EFNA5 PRRC2C WAC CYTH1 MAP2K4 HLA-A RPS2 RB1CC1 TOMM20 ATP6V0A1 DDX46 FTL STAT1 MATR3 ZBTB35 RPL36 DIDO1
TM9SF3 TOP2B DLG1 MED13 CDK5RAP1 IGF2BP2 NOP58 BRD4 ARB2A AKAP12 MORF4L2 RPL37A RRBP1 SLC23A1 UBR2 TGFBR2 SRPK2 SF3B1 SRRM2 PDE4D UBAC2 STRBP ZMYND8 RPL13A ASXL1

Decreased expression (100):
- GAPDH (glyceraldehyde-3-phosphate dehydrogenase)
- CD44 (CD44 molecule (IN blood group))
- POTEF (POTE ankyrin domain family member F)
- LDHA (lactate dehydrogenase A)
- HMGA2 (high mobility group AT-hook 2)
- FNDC3B (fibronectin type III domain containing 3B)
- KCNMA1 (potassium calcium-activated channel subfamily M alpha 1)
- IGFBP3 (insulin like growth factor binding protein 3)
- SEMA3C (semaphorin 3C)
- HIVEP2 (HIVEP zinc finger 2)
- PKM (pyruvate kinase M1/2)
- TMSB10 (thymosin beta 10)
- AGAP1 (ArfGAP with GTPase domain, ankyrin repeat and PH domain 1)
- AHNAK (AHNAK nucleoprotein)
- RAI14 (retinoic acid induced 14)
- NT5E (5'-nucleotidase ecto)
- SMURF2 (SMAD specific E3 ubiquitin protein ligase 2)
- THSD4 (thrombospondin type 1 domain containing 4)
- PALM2AKAP2 (PALM2 and AKAP2 fusion)
- ANXA2 (annexin A2)
- FLNB (filamin B)
- ZBTB20 (zinc finger and BTB domain containing 20)
- SH3KBP1 (SH3 domain containing kinase binding protein 1)
- TRIO (trio Rho guanine nucleotide exchange factor)
- PITPNC1 (phosphatidylinositol transfer protein cytoplasmic 1)
- PRKCA (protein kinase C alpha)
- PRSS23 (serine protease 23)
- OXSR1 (oxidative stress responsive kinase 1)
- PHLDA1 (pleckstrin homology like domain family A member 1)
- SERPINE2 (serpin family E member 2)
- PLOD2 (procollagen-lysine,2-oxoglutarate 5-dioxygenase 2)
- PODXL (podocalyxin like)
- EIF4G2 (eukaryotic translation initiation factor 4 gamma 2)
- CDH4 (cadherin 4)
- ZNF609 (zinc finger protein 609)
- MTHFD1L (methylenetetrahydrofolate dehydrogenase (NADP+ dependent) 1 like)
- GNB1 (G protein subunit beta 1)
- ITGA2 (integrin subunit alpha 2)
- RAD51B (RAD51 paralog B)
- YWHAZ (tyrosine 3-monooxygenase/tryptophan 5-monooxygenase activation protein zeta)
- NAV3 (neuron navigator 3)
- ZSWIM6 (zinc finger SWIM-type containing 6)
- NLK (nemo like kinase)
- ELL2 (elongation factor for RNA polymerase II 2)
- PCED1B (PC-esterase domain containing 1B)
- SPOCK1 (SPARC (osteonectin), cwcv and kazal like domains proteoglycan 1)
- ITGA3 (integrin subunit alpha 3)
- MACF1 (microtubule actin crosslinking factor 1)
- TIMP1 (TIMP metallopeptidase inhibitor 1)
- ABR (ABR activator of RhoGEF and GTPase)
- ATP13A3 (ATPase 13A3)
- PTPRK (protein tyrosine phosphatase receptor type K)
- UACA (uveal autoantigen with coiled-coil domains and ankyrin repeats)
- H3-3B (H3.3 histone B)
- MBNL1 (muscleblind like splicing regulator 1)
- VCL (vinculin)
- TAOK1 (TAO kinase 1)
- TPM4 (tropomyosin 4)
- SS18 (SS18 subunit of BAF chromatin remodeling complex)
- HSP90AA1 (heat shock protein 90 alpha family class A member 1)
- EPAS1 (endothelial PAS domain protein 1)
- PDIA3 (protein disulfide isomerase family A member 3)
- RIN2 (Ras and Rab interactor 2)
- CALU (calumenin)
- MBNL2 (muscleblind like splicing regulator 2)
- NGLY1 (N-glycanase 1)
- SVIL (supervillin)
- CXCL8 (C-X-C motif chemokine ligand 8)
- APBB2 (amyloid beta precursor protein binding family B member 2)
- COL5A1 (collagen type V alpha 1 chain)
- TBL1XR1 (TBL1X/Y related 1)
- NCEH1 (neutral cholesterol ester hydrolase 1)
- TMBIM6 (transmembrane BAX inhibitor motif containing 6)
- PRR16 (proline rich 16)
- MSN (moesin)
- NAV2 (neuron navigator 2)
- ACTR2 (actin related protein 2)
- FBXL7 (F-box and leucine rich repeat protein 7)
- IQGAP1 (IQ motif containing GTPase activating protein 1)
- SEMA4B (semaphorin 4B)
- PHLDB2 (pleckstrin homology like domain family B member 2)
- COA1 (cytochrome c oxidase assembly factor 1)
- GPC5 (glypican 5)
- MAP1B (microtubule associated protein 1B)
- SKIL (SKI like proto-oncogene)
- ZBTB1 (zinc finger and BTB domain containing 1)
- PYGL (glycogen phosphorylase L)
- SOD2 (superoxide dismutase 2)
- CDCP1 (CUB domain containing protein 1)
- SRGAP1 (SLIT-ROBO Rho GTPase activating protein 1)
- PDE8A (phosphodiesterase 8A)
- CD59 (CD59 molecule (CD59 blood group))
- ACAP2 (ArfGAP with coiled-coil, ankyrin repeat and PH domains 2)
- NF1 (neurofibromin 1)
- NIBAN2 (niban apoptosis regulator 2)
- PBX3 (PBX homeobox 3)
- SIN3A (SIN3 transcription regulator family member A)
- GPC6 (glypican 6)
- AKT3 (AKT serine/threonine kinase 3)
- LOC112694756 (uncharaterized LOC112694756)
